# CPC006 RMUGS 6H-pi 103 hydrochloride-11.1

Organism: Homo sapiens
Source: Enrichr library LINCS L1000 Chem Pert
Set type: genes differentially expressed after treatment with a drug or compound
Resource: https://clue.io/

Up-regulated or higher (38):
AP3D1, B9D2, BCAT1, BTNL8, C1orf116, C2orf68, C6orf62, CASP6, CCND2, CDC14A, CEACAM1, CIB2, CLEC4A, CPSF7, CREBZF, CTNNA1, CYP51A1, DNAJC6, EFR3B, EIF4B, ERG, ETF1, GAA, GYPA, HIGD1B,
HIGD2A, HRH3, IFNA2, INKA2, LAMA2, PDE4DIP, POU3F3, PPA1, PRSS23, PTGDR, RAD50, STX1A, TAF1A

Down-regulated or lower (62):
- ACAA1 (acetyl-CoA acyltransferase 1)
- ADH5 (alcohol dehydrogenase 5 (class III), chi polypeptide)
- ALMS1 (ALMS1 centrosome and basal body associated protein)
- ANKRA2 (ankyrin repeat family A member 2)
- AQP1 (aquaporin 1 (Colton blood group))
- ATP2B1 (ATPase plasma membrane Ca2+ transporting 1)
- ATXN10 (ataxin 10)
- BSPRY (B-box and SPRY domain containing)
- C1QB (complement C1q B chain)
- CCKAR (cholecystokinin A receptor)
- CCL4 (C-C motif chemokine ligand 4)
- CORO1A (coronin 1A)
- CRBN (cereblon)
- DDX4 (DEAD-box helicase 4)
- DIAPH2-AS1 (DIAPH2 antisense RNA 1)
- DICER1 (dicer 1, ribonuclease III)
- E4F1 (E4F transcription factor 1)
- FASTKD5 (FASTK mitochondrial RNA regulator 5)
- FBXO11 (F-box protein 11)
- FPR2 (formyl peptide receptor 2)
- FXYD5 (FXYD domain containing ion transport regulator 5)
- GOLGA1 (golgin A1)
- HSPH1 (heat shock protein family H (Hsp110) member 1)
- IL17RC (interleukin 17 receptor C)
- LPGAT1 (lysophosphatidylglycerol acyltransferase 1)
- NFIB (nuclear factor I B)
- NPEPL1 (aminopeptidase like 1)
- NPR2 (natriuretic peptide receptor 2)
- NQO2 (N-ribosyldihydronicotinamide:quinone dehydrogenase 2)
- OLFML2B (olfactomedin like 2B)
- PKLR (pyruvate kinase L/R)
- POLR1HASP (POLR1H antisense, pseudogene)
- POU3F2 (POU class 3 homeobox 2)
- PPP1R14B (protein phosphatase 1 regulatory inhibitor subunit 14B)
- PRR5 (proline rich 5)
- PSMD2 (proteasome 26S subunit ubiquitin receptor, non-ATPase 2)
- RAB11FIP2 (RAB11 family interacting protein 2)
- RASA1 (RAS p21 protein activator 1)
- REEP4 (receptor accessory protein 4)
- RGS10 (regulator of G protein signaling 10)
- SNHG20 (small nucleolar RNA host gene 20)
- SOX11 (SRY-box transcription factor 11)
- TBPL1 (TATA-box binding protein like 1)
- TMEM230 (transmembrane protein 230)
- ZNF783 (zinc finger protein 783)
- ZNF787 (zinc finger protein 787)
- ZNF79 (zinc finger protein 79)
- ZNF839 (zinc finger protein 839)
- ZNF84 (zinc finger protein 84)
- ZNF93 (zinc finger protein 93)
- ZNHIT1 (zinc finger HIT-type containing 1)
- ZNHIT2 (zinc finger HIT-type containing 2)
- ZNHIT3 (zinc finger HIT-type containing 3)
- ZNHIT6 (zinc finger HIT-type containing 6)
- ZNRF4 (zinc and ring finger 4)
- ZP2 (zona pellucida glycoprotein 2)
- ZPBP (zona pellucida binding protein)
- ZRSR2 (zinc finger CCCH-type, RNA binding motif and serine/arginine rich 2)
- ZSCAN12 (zinc finger and SCAN domain containing 12)
- ZSCAN16 (zinc finger and SCAN domain containing 16)
- ZYX (zyxin)
- ZZEF1 (zinc finger ZZ-type and EF-hand domain containing 1)
